# CPC005 HA1E 24H-gw 5074-10.0

Organism: Homo sapiens
Source: Enrichr library LINCS L1000 Chem Pert
Set type: genes differentially expressed after treatment with a drug or compound
Resource: https://clue.io/

Up-regulated or higher (38):
AKR1A1, ALDH7A1, ALX3, AMDHD2, AP1S1, ARID4B, ATG13, CAPN6, CASKIN2, CASP1, CD164, CD3E, CES2, CLDN18, CPNE6, CRY2, CYLD, CYP1A2, DCP1A, DNAH3, EFCAB14, EI24, ERG28, FBXO9, HDGFL3,
HMBS, HSP90B1, IGF1R, IL16, INPP5B, PPP1CA, PRB1, PRSS23, RAB15, RFC5, TAF6, TBC1D1, TRIM13

Down-regulated or lower (49):
ABCC6, ACTL8, ADAMTS7, AKT1, ANK1, ANXA11, AOX1, BRD4, CALM1, CALU, CBFA2T2, CD4, CD52, CDC42EP1, CDKN2D, CIB2, COCH, COLGALT2, DKFZP434A062, DR1, DRD1, EXO5, FNDC4, GNB5, GNG5,
GPATCH8, GTF2E2, GYS1, GZMK, H2BC8, HCG4B, IFNA14, KAZN, KLHL21, MPP3, NOTCH1, NPR2, OGFRL1, POU3F2, PTK2B, RGS2, SYPL1, TAFAZZIN, TCF20, TMCO1, TSKU, ZNF629, ZNF862, ZNF91
